CPC007 VCAP 6H-kuc103428n-10.0
Homo sapiens, Enrichr library LINCS L1000 Chem Pert

Set type: genes differentially expressed after treatment with a drug or compound
Resource: https://clue.io/

Up-regulated or higher (16):
- ASPH (aspartate beta-hydroxylase)
- BDH2 (3-hydroxybutyrate dehydrogenase 2)
- BNIP3 (BCL2 interacting protein 3)
- CAD (carbamoyl-phosphate synthetase 2, aspartate transcarbamylase, and dihydroorotase)
- DKFZP434A062 (uncharacterized LOC26102)
- DTX2 (deltex E3 ubiquitin ligase 2)
- GJB5 (gap junction protein beta 5)
- HNRNPR (heterogeneous nuclear ribonucleoprotein R)
- IPO7 (importin 7)
- KCNA2 (potassium voltage-gated channel subfamily A member 2)
- NCAPD2 (non-SMC condensin I complex subunit D2)
- NENF (neudesin neurotrophic factor)
- NTRK2 (neurotrophic receptor tyrosine kinase 2)
- SPEN (spen family transcriptional repressor)
- TAF6 (TATA-box binding protein associated factor 6)
- TBC1D1 (TBC1 domain family member 1)

Down-regulated or lower (21):
- HIGD1B (HIG1 hypoxia inducible domain family member 1B)
- ERAP1 (endoplasmic reticulum aminopeptidase 1)
- UBR7 (ubiquitin protein ligase E3 component n-recognin 7)
- ARAP2 (ArfGAP with RhoGAP domain, ankyrin repeat and PH domain 2)
- EP300 (EP300 lysine acetyltransferase)
- POLD4 (DNA polymerase delta 4, accessory subunit)
- CLN3 (CLN3 lysosomal/endosomal transmembrane protein, battenin)
- CHD3 (chromodomain helicase DNA binding protein 3)
- ERG28 (ergosterol biosynthesis 28 homolog)
- CEP97 (centrosomal protein 97)
- CGGBP1 (CGG triplet repeat binding protein 1)
- GBE1 (1,4-alpha-glucan branching enzyme 1)
- CTNNA1 (catenin alpha 1)
- ELK4 (ETS transcription factor ELK4)
- AURKA (aurora kinase A)
- HDGFL3 (HDGF like 3)
- CSNK1A1 (casein kinase 1 alpha 1)
- ANKRD12 (ankyrin repeat domain 12)
- KNG1 (kininogen 1)
- NMT1 (N-myristoyltransferase 1)
- CD81 (CD81 molecule)
